Organism: Homo sapiens
Source: Harmonizome dataset LINCS L1000 CMAP Signatures of Differentially Expressed Genes for Small Molecules
Set type: small molecule perturbation
Association: gene-small molecule associations by differential expression of gene following small molecule perturbation
Measurement: gene expression by L1000 assay

Increased expression (43):
- ARHGAP29 (Rho GTPase activating protein 29)
- ARNT2 (aryl hydrocarbon receptor nuclear translocator 2)
- BLNK (B cell linker)
- CA2 (carbonic anhydrase 2)
- CELSR1 (cadherin EGF LAG seven-pass G-type receptor 1)
- CPB1 (carboxypeptidase B1)
- CRYBG1 (crystallin beta-gamma domain containing 1)
- CTNND1 (catenin delta 1)
- CXCL10 (C-X-C motif chemokine ligand 10)
- DENND1B (DENN domain containing 1B)
- DNAJA3 (DnaJ heat shock protein family (Hsp40) member A3)
- DNAJB6 (DnaJ heat shock protein family (Hsp40) member B6)
- DOCK4 (dedicator of cytokinesis 4)
- EXT1 (exostosin glycosyltransferase 1)
- FKBP4 (FKBP prolyl isomerase 4)
- H1-2 (H1.2 linker histone, cluster member)
- H2AC6 (H2A clustered histone 6)
- H2BC5 (H2B clustered histone 5)
- HACD3 (3-hydroxyacyl-CoA dehydratase 3)
- HSPA4 (heat shock protein family A (Hsp70) member 4)
- IPO13 (importin 13)
- LMO3 (LIM domain only 3)
- LYN (LYN proto-oncogene, Src family tyrosine kinase)
- MAN1A1 (mannosidase alpha class 1A member 1)
- MPZL2 (myelin protein zero like 2)
- MYBL1 (MYB proto-oncogene like 1)
- NELL2 (neural EGFL like 2)
- OSBPL10 (oxysterol binding protein like 10)
- PEG10 (paternally expressed 10)
- PLEKHM1 (pleckstrin homology and RUN domain containing M1)
- PMM2 (phosphomannomutase 2)
- PON3 (paraoxonase 3)
- POU2AF1 (POU class 2 homeobox associating factor 1)
- PTK2 (protein tyrosine kinase 2)
- PTPRK (protein tyrosine phosphatase receptor type K)
- RCBTB2 (RCC1 and BTB domain containing protein 2)
- RFTN1 (raftlin, lipid raft linker 1)
- SDC1 (syndecan 1)
- SHB (SH2 domain containing adaptor protein B)
- SLC39A8 (solute carrier family 39 member 8)
- SPARC (secreted protein acidic and cysteine rich)
- TMEM158 (transmembrane protein 158)
- TRIB3 (tribbles pseudokinase 3)

Decreased expression (20):
- 1060P11.3
- CALM1 (calmodulin 1)
- DDX3Y (DEAD-box helicase 3 Y-linked)
- DKK1 (dickkopf Wnt signaling pathway inhibitor 1)
- FOLR1 (folate receptor alpha)
- GPM6B (glycoprotein M6B)
- GSTA4 (glutathione S-transferase alpha 4)
- GSTM3 (glutathione S-transferase mu 3)
- HK1 (hexokinase 1)
- IL6ST (interleukin 6 cytokine family signal transducer)
- JPT1 (Jupiter microtubule associated homolog 1)
- MGP (matrix Gla protein)
- PENK (proenkephalin)
- PLP1 (proteolipid protein 1)
- PLTP (phospholipid transfer protein)
- PTGES (prostaglandin E synthase)
- RCN3 (reticulocalbin 3)
- S100A11 (S100 calcium binding protein A11)
- S100B (S100 calcium binding protein B)
- SMAD2 (SMAD family member 2)

Gene list: BRD-A16998493_etodolac_PC3_6.0_h_10.0_um
